Gene set: LJP006 BT20 3H-GDC-0941-1.11
Species: Homo sapiens
Database: Enrichr library LINCS L1000 Chem Pert
Set type: genes differentially expressed after treatment with a drug or compound
Resource: https://clue.io/

Up-regulated or higher (21):
CAST, CAV1, CCNG2, CDKN1B, CEBPD, CEP15, CHI3L1, CHIC2, HBP1, HMGB2, KLHL24, MAN1A1, MFAP3L, NFIB, NUPR1, NUSAP1, PAWR, PTN, SOX4, UCHL1, VAV3

Down-regulated or lower (30):
- PITX1 (paired like homeodomain 1)
- GPRC5A (G protein-coupled receptor class C group 5 member A)
- PSAT1 (phosphoserine aminotransferase 1)
- EPHA2 (EPH receptor A2)
- HES1 (hes family bHLH transcription factor 1)
- PLAUR (plasminogen activator, urokinase receptor)
- FUT4 (fucosyltransferase 4)
- PGBD5 (piggyBac transposable element derived 5)
- SPRR3 (small proline rich protein 3)
- RRS1 (regulator of ribosome synthesis 1)
- PTPRN2 (protein tyrosine phosphatase receptor type N2)
- DLK1 (delta like non-canonical Notch ligand 1)
- FOSL1 (FOS like 1, AP-1 transcription factor subunit)
- RHOBTB3 (Rho related BTB domain containing 3)
- IER3 (immediate early response 3)
- SERPINB1 (serpin family B member 1)
- IER5 (immediate early response 5)
- MGLL (monoglyceride lipase)
- PHLDA1 (pleckstrin homology like domain family A member 1)
- CDKN1A (cyclin dependent kinase inhibitor 1A)
- MAFF (MAF bZIP transcription factor F)
- RPS4Y1 (ribosomal protein S4 Y-linked 1)
- MYC (MYC proto-oncogene, bHLH transcription factor)
- PEG3 (paternally expressed 3)
- CXCL8 (C-X-C motif chemokine ligand 8)
- CEACAM5 (CEA cell adhesion molecule 5)
- PHLDA2 (pleckstrin homology like domain family A member 2)
- KRT4 (keratin 4)
- SFN (stratifin)
- DNAJB1 (DnaJ heat shock protein family (Hsp40) member B1)
